AC124789.1-ASO_G0260833_06-DEGs (part 2 of 3)
Homo sapiens, Enrichr library FANTOM6 lncRNA KD DEGs

Set type: genes differentially expressed after knockdown, knockout, mutation or overexpression of the named gene
Resource: https://fantom.gsc.riken.jp/6/

Up-regulated or higher, continued:
THAP5, THAP6, THAP9, THBD, THBS4, THEM4, THSD1, THUMPD2, THUMPD3-AS1, TICAM1, TIGD7, TIMM29, TIMM50, TIMM8A, TIMMDC1, TIMP1, TJAP1, TKFC, TLCD1, TLCD2, TLCD5, TLE3, TLNRD1, TLR4, TM7SF2,
TMBIM1, TMC7, TMCO6, TMED1, TMEM105, TMEM115, TMEM126B, TMEM129, TMEM132A, TMEM140, TMEM14C, TMEM150A, TMEM170A, TMEM185B, TMEM186, TMEM191A, TMEM198B, TMEM202-AS1, TMEM204, TMEM26, TMEM30A-DT, TMEM38A, TMEM50A, TMEM52, TMEM59,
TMEM59L, TMEM60, TMEM63B, TMEM64, TMEM68, TMEM69, TMEM70, TMEM87A, TMEM91, TMEM9B-AS1, TNFAIP3, TNFAIP8L2-SCNM1, TNFRSF10A, TNFRSF10A-DT, TNFRSF10B, TNFRSF10C, TNFRSF10D, TNFRSF14, TNFSF18, TNFSF9, TNIP2, TNKS2, TNKS2-DT, TNNC1, TNNT1,
TNXB, TOB1, TOB1-AS1, TOB2, TOLLIP-DT, TOMM20, TOMM34, TOMM7, TOP2B, TOPORS, TOR1A, TOR1B, TOX4, TP53I3, TP53INP1, TP53TG1, TPBG, TPGS1, TPMT, TPP1, TPPP3, TRABD, TRAF4, TRAM2-AS1, TRAPPC13,
TRAPPC14, TRAPPC2L, TRAPPC3, TRAPPC4, TRAPPC6B, TRBC2, TRIAP1, TRIB1, TRIDDENT, TRIM13, TRIM21, TRIM22, TRIM23, TRIM28, TRIM36, TRIM38, TRIM39, TRIM39-RPP21, TRIM41, TRIM47, TRIM5, TRIM52, TRIM56, TRIM6-TRIM34, TRIM61,
TRIM66, TRIM8, TRIP10, TRMT1, TRMT10C, TRMT6, TRO, TSBP1-AS1, TSGA10, TSLIG2, TSNAX, TSNAX-DISC1, TSPAN13, TSPAN6, TSPYL2, TSPYL5, TSSK3, TSSK6, TST, TTC28-AS1, TTC41P, TTLL12, TTLL3, TUBB1, TUBD1,
TUBG2, TUBGCP4, TUFT1, TUG1, TULP2, TVP23B, TWF1, TWNK, TXLNB, TXNDC9, TXNL4B, TXNRD1, TXNRD2, TYMP, TYMSOS, TYSND1, TYW3, TZMP1, U2SURP, UAP1L1, UBA52, UBAC2-AS1, UBALD2, UBB, UBE2B,
UBE2D1, UBE2M, UBE2Q1, UBE2Q2P1, UBFD1, UBIAD1, UBLCP1, UBN2, UBOX5, UBQLN2, UBXN1, UBXN6, UBXN8, UFC1, UFL1, UGDH-AS1, UHMK1, ULBP1, ULK3, UNC119, UNC45A, UNC50, UNC5B-AS1, UNC93B1, UPF2,
UPP1, UQCC6, UQCRB, URB1-DT, UROD, USB1, USP21, USP38, USP44, USP49, USP51, USPL1, UTP14A, UTP23, UTP25, UTP3, UTP4, UXT-AS1, VAMP1, VAMP5, VAMP8, VARS2, VCPIP1, VDAC2, VGF,
VGLL4, VIRMA, VIRMA-DT, VMA22, VMO1, VMP1, VPS11, VPS26A, VPS33B-DT, VPS37B, VPS37D, VPS9D1-AS1, VWA1, VWCE, WAC, WASHC2A, WASHC2C, WASHC2FP, WASL, WASL-DT, WDR48, WDR5B-DT, WDR74, WDR75, WDR81,
WDR82, WHSC1L2P, WNK4, WNT3, WNT5A, WSB1, WTAP, WWC2-AS2, WWTR1-AS1, XAB2, XKR6, XKR8, XPA, YBX3, YDJC, YIPF3, YIPF4, YME1L1, YOD1, YPEL3, YPEL5, YRDC, YTHDC1, YTHDF3-DT, ZBED11,
ZBED3, ZBED6, ZBED8, ZBED8L, ZBTB10, ZBTB26, ZBTB33, ZBTB34, ZBTB39, ZBTB41, ZBTB42, ZBTB43, ZBTB49, ZBTB5, ZBTB6, ZBTB7B, ZBTB8A, ZC3H10, ZC3H12A, ZC3H12C, ZC3H8, ZCCHC10, ZCCHC14, ZCCHC18, ZCCHC3,
ZCCHC8, ZCWPW1, ZCWPW2, ZDBF2, ZDHHC4, ZDHHC5, ZFAND2A-DT, ZFAND4, ZFAND5, ZFAS1, ZFHX2, ZFP37, ZFP69B, ZFTA, ZFYVE19, ZKSCAN5, ZKSCAN7, ZKSCAN8, ZKSCAN8P1, ZMAT2, ZMIZ1-AS1, ZMIZ2, ZNF101, ZNF12, ZNF121,
ZNF143, ZNF146, ZNF174, ZNF175, ZNF182, ZNF189, ZNF19, ZNF195, ZNF20, ZNF211, ZNF213, ZNF22-AS1, ZNF222, ZNF223, ZNF224, ZNF225, ZNF225-AS1, ZNF227, ZNF23, ZNF230, ZNF232, ZNF234, ZNF236-DT, ZNF24, ZNF251,
ZNF253, ZNF263, ZNF264, ZNF267, ZNF268, ZNF276, ZNF28, ZNF284, ZNF287, ZNF292, ZNF296, ZNF3, ZNF302, ZNF304, ZNF311, ZNF316, ZNF317, ZNF320, ZNF321P, ZNF322, ZNF337, ZNF337-AS1, ZNF345, ZNF347, ZNF354C,
ZNF37A, ZNF383, ZNF385A, ZNF394, ZNF397, ZNF398, ZNF404, ZNF408, ZNF425, ZNF426, ZNF433, ZNF436, ZNF436-AS1, ZNF442, ZNF468, ZNF470, ZNF48, ZNF484, ZNF503-AS2, ZNF513, ZNF516-AS1, ZNF517, ZNF518B, ZNF524, ZNF528-AS1,
ZNF529, ZNF529-AS1, ZNF550, ZNF552, ZNF558, ZNF561, ZNF566-AS1, ZNF567, ZNF570, ZNF574, ZNF579, ZNF582-DT, ZNF583, ZNF584, ZNF587, ZNF589, ZNF596, ZNF597, ZNF614, ZNF615, ZNF620, ZNF621, ZNF627, ZNF639, ZNF649,
ZNF667, ZNF669, ZNF674-AS1, ZNF677, ZNF689, ZNF691, ZNF692, ZNF699, ZNF702P, ZNF706, ZNF709, ZNF711, ZNF74, ZNF747-DT, ZNF749, ZNF768, ZNF77, ZNF771, ZNF774, ZNF776, ZNF778, ZNF784, ZNF785, ZNF786, ZNF79,
ZNF791, ZNF814, ZNF816, ZNF821, ZNF829, ZNF830, ZNF836, ZNF84, ZNF844, ZNF850, ZNF852, ZNF860, ZNF888, ZNFX1, ZRANB2, ZSCAN16, ZSCAN2, ZSCAN21, ZSCAN22, ZSCAN23, ZSCAN29, ZSCAN32, ZSCAN9

Down-regulated or lower (4329):
TRIO, CDKAL1, FEN1, PPP1R16A, ZDHHC8, HBS1L, NEK6, CYBC1, SMCHD1, SUGT1P3, AGTPBP1, PCM1, NSMCE4A, ARID3A, SMAGP, PDS5A, GMPPB, OLFML2B, MTOR, SSBP2, MED27, IFT52, KCNMA1, EPHB6, ADAMTS2,
SYNJ2BP-COX16, TCF7L1, OXCT1, NHLRC2, SIRT5, CAMK1D, SKA2, STPG1, PI4KB, CHST10, MIR4479, VPS9D1, TRDMT1, COG5, EXOC1, SPAG9, C18ORF21, HECTD2, MRPS6, ASS1, SMURF2, MAN1A1, DKK1, AKR1E2, MGLL,
MACF1, PARP4, ATG7, DCLRE1B, MCM6, SDCCAG8, ZNF675, DNAJC17, TPP2, POLR3G, TMEM131, GGA2, CAND2, TMEM254, PPRC1, SIN3B, FBXO38, LMF2, MBLAC2, SLC2A6, GON4L, FBXO4, PI4KA, CEP55, STK3,
SLC16A2, EHD2, TIAM2, STX17, GARNL3, KDM5D, ZMAT5, CENPP, GORASP1, SCFD1, C3orf18, TUBGCP2, PPAN, NCAPH2, SLC14A1, MCC, DTL, TBL1X, DOK1, FBRSL1, SH3RF3, SIN3A, TSHZ2, DNAAF5, FBXL7,
C18orf54, INSIG1, ARHGAP10, ADGRD1, ZC3H7A, DYNC1I2, NF1, KIF24, SASH1, SYNE3, EPB41L1, ARFGAP2, TSPAN9, NTMT1, BLM, MRPL3, SCAP, MYOF, ENTPD4, PMF1, ZNF430, THADA, PTGIR, UBE2E2, TLN2,
PTPRM, LPCAT3, PIEZO1, ATAD5, SRPK1, RAB40B, TUBGCP6, HCFC1, PDIA3, GOLGA5, CHD6, DNAH5, PM20D2, SNX24, ARHGEF1, ANAPC2, ZNF714, HOXA10, ATAD3B, PAAF1, CLTCL1, MTFP1, RAF1, LIMA1, SMIM14,
PLXNA3, ZNF285, SACS, CNTN3, ECHDC3, LRP8, SMDT1, SFRP1, SRRM2, WDR20, PPM1F, PLPP1, GASK1A, LYSMD3, ARPIN-AP3S2, IL11RA, HECW2, ACTR3, ARID1A, MED6, MANF, RAP1B, ACSS1, CKAP2, LRRC14,
FLNB, RFX2, ZNF799, THOC3, ARNT2, THUMPD1, IKBKB, PRELID2, KIAA0753, FAM168A, MAN1C1, PTPRJ, FAR2, N4BP2, RASGRP3, COL13A1, SUMO3, ZNF536, RSPO3, GSPT1, ARSJ, TUBB3, BRCA1, CDKL2, CTPS2,
SLC25A26, TMCC1-DT, SEC24B, PTPRS, HPCAL1, ADAMTSL1, XG, KYAT1, STX18, ADSL, KNTC1, ZNF85, PLXNA2, KIAA0825, EPB41L3, GALNT7, MKI67, PLD1, VPS53, E2F7, KIF22, MYH10, CAP2, SYVN1, ZFHX3-AS1,
PFN2, RRAS2, PSMD1, RUNX1T1, GAS6, TPST2, GPM6B, PGD, SERGEF, KIAA1328, CCDC57, NT5DC1, SCAPER, C12orf75, ZNF624, GANAB, TMEM182, UBL7-DT, LSM3, CTCF, LRRC27, PAQR7, KAT6B, ARHGEF10, KIF11,
HCP5, FLOT1, ZBTB7A, BRD9, CDC42BPB, ANKS1A, CRKL, TONSL, QSOX2, GMDS, GTF2H2C, ZFP82, RECQL5, NEK11, PGM3, GNAL, PRDM5, SZT2, KANK1, KIF13A, PDIA6, PRKY, NUP93, IARS1, YAP1,
LDLRAP1, NUDT13, GPHN, SFT2D2, ZNF551, PGM2, ATXN2L, SANBR, VPS72, DDX18, CDCA8, UTRN, VCP, TRPT1, PPIP5K2, ZNF502, SLC25A16, RBM6, TRAM2, ALG6, KIF4B, FAN1, ACSF3, TSHZ3, OTUD5,
FHIP2B, GHR, ZNF318, SOCS3, BLMH, SPATA18, DUS2, TBC1D4, CCNC, BORCS5, PACC1, ATF7-NPFF, EXD3, ASL, SNRNP27, SPATA13, ZNF618, DET1, TK2, DCTN1, MPP2, LOX, BCAR3, PATJ, IPO9,
KLF6, ARL13B, GLYCTK, DNAJC5, PGAP2, COA1, KHDRBS3, ZMYM3, MRPS25, ATG4A, ANO6, GTPBP2, TMEM223, CACNB3, ITGBL1, TEAD4, CNIH2, SACM1L, PDE4DIP, SCARA3, DPP9, WWP1, EXD2, IQSEC1, BBS9,
NEXN, PDK1, TMEM131L, HK1, PDK3, TRAPPC8, ACLY, CERS6, MCM8, GOLGB1, NUP205, LMAN2, COG6, VPS36, DBN1, CEP131, PTOV1, DGCR2, CACNA1C-IT2, DNAJC10, AKT1, TMEM134, GET1, JADE2, PHKA2,
LDAH, FAM120A, RNPS1, ADORA1, UBE2R2, MPHOSPH9, DPF3, RBM45, EEF1DP1, MRPL11, VEGFA, LRBA, DHCR24, RHOT1, GNAQ, KITLG, XRCC1, VOPP1, ITGA9-AS1, SLC7A1, RTTN, ACTG1, SCAMP2, PSME3, PCDHGB2,
IL17RA, ESYT2, DLGAP5, IL1R1, LOC101929710, ZNF433-AS1, NPY, HOXD11, TACR1, ZZZ3, SUOX, RALY, FMNL2, EPDR1, PCDHGA2, ITPK1, XRRA1, LINC01278, PITPNM2, DNAJC9, SLF1, CCDC183-AS1, AXL, VPS35L, ARMC2,
RMC1, DNAJC16, MSRB3, PCDHGA4, TCOF1, KCTD17, TPGS2, SPRED1, CTDSPL, TCHP, GOLGA3, GINS2, PON2, DNAJC11, SPC24, ZSCAN18, SLC24A3, DDX60L, GPATCH8, FIG4, ZNF804A, IHO1, SH3D19, PDZRN3, SPAG1,
FHIP2A, H3C4, GRIA1, HHEX, ZNF652, NDUFA6-DT, SKA1, FBXW9, CBX5, THTPA, TAX1BP3, SASS6, TSKU, RNF34, ZNF350-AS1, BCKDHB, WDR27, C8orf48, TBC1D10A, CALU, BOLA1, FUT5, ZFP36, PSMB5, AKAP1,
ST7-OT3, PXDN, MAPK14, MAPRE3, TMEM51, PLEC, MTMR1, COL27A1, FASTKD2, TMEM8B, CD276, MMP27, PRICKLE2, CLSPN, UBAC2, DDX10, TOMM6, NCAPD3, CYFIP2, SERPINE1, OGFOD3, MAP3K20, USP7, RAB5C, DOCK4,
CFDP1, NDUFA11, CDC42, RAVER1, EIPR1, H1-5, ARIH2, PHF2, FBN2, FGF5, TNRC6A, METTL8, KIAA1549, MACROD2, NOP9, CACNA1A, CBS, TOP6BL, LRRCC1, CD47, FAM149A, HIKESHI, UACA, TOX, LRRFIP1,
RBFA, MAF, ZNF501, CEP83, SMAP1, MACROD1, TKT, TAF2, LCA5, SLC5A3, ACAD10, CAPN15, ANKRD36C, SLC25A42, TYW1, EVC, C12orf75-AS1, RBM12, ZDHHC1, FKBP5, KLC2, COL6A3, ZNF775, SELENOF, SLC35E2B,
MPPE1, TACC1, SAPCD2, EVI5L, CTBP1, SDHAF3, SEMA3F, DDX46, PKM, EFCAB11, TSPAN5, CDKN3, ALX3, WASF2, SNUPN, AKNA, CD59, LSS, TAB1, EDC4, CSRNP3, AP1B1, CMC2, MARK3, SMCO4,
SUCLG2, CERS5, GALNS, TRAK1, DYNLT3, ECSIT, SYTL2, GRK5, ANXA6, PHYHD1, NUDCD1, ZNF563, PARVA, ID1, KAT2A, POGLUT3, CHRNB1, ERI1, ATG5, RNF216, ASAP2, CLINT1, PLEKHH2, ZNF726, GNB1,
ADGRG6, ITSN1, ZC3H12B, PRKRIP1, ARL16, STK33, B4GALT6, NCOA1, PODXL, LMNB1, TRPC4AP, XPO5, EPB41L2, CLNS1A, CSE1L, ZNF215, TBC1D9B, CUEDC2, PLXNA1, TIA1, ITGA3, SLC43A2, SCN9A, DAP, SIPA1L3,
CAPS2, PRPSAP1, NTF3, DHTKD1, NSDHL, TARBP1, HNRNPR, PHF19, LCOR, RTL10, CASC3, RIOX2, RAD51B, EGFR, CYYR1-AS1, SGF29, PARD6G, FMN1, TOP2A, NR2F2, SLC9A1, GALNT10, MIR3143, GPAA1, CSMD2,
TMEM141, PRH1-TAS2R14, TTF2, ABHD12, RACGAP1, MKKS, FPGT, CCDC85C, PICK1, SLC71A3P, GSDMB, CIDEB, TOR3A, SPAG5, WDHD1, HNRNPD, SSR3, MRE11, ACSS2, PRRT3-AS1, LCE2A, GALE, SEC63, CSF1, CRY2,
MANSC1, CORO7-PAM16, TSPAN15, CNIH3, LOXL2, RALGAPA2, ANOS1, FBXL12, DRAM1, DEK, SEH1L, ERC1, SS18L1, MARK4, MIR4435-2HG, P4HA1, MYEOV, HPSE2, RORA, CCDC30, SEMA3D, ACTR1A, FITM2, ATRX, PLS3,
SAMD5, CCDC93, DPH5-DT, POLR3B, CSNK1G2, DPP3, TBC1D31, ZMYM6, NPHP1, GARRE1, CDIN1, JDP2, KCNQ3, LIPA, FAM53B, SPOCK1, PXMP2, MIR4999, ZGRF1, DYNC1H1, HMGCS1, PAX3, H2BC5, PTX3, BRIP1,
TIMELESS, ACOT7, RTN3, MDGA1, MYO18A, GOLM1, ANO10, WTIP, HIVEP1, KRABD1, COX15, PHACTR1, ASAH2B, TNFRSF11B, RPAP1, NEK3, ZNF879, ZNF107, LOC100130207, SNRPC, CHMP6, MBNL2, TAMM41, TTC36-AS1, PTPRK,
SFXN2, BTRC, FAM168B, CYB5A, PLEKHA4, HUWE1, MAP2, PIN4, ZNF346, PIGG, SEMA7A, NUP42, CMTM7, ZNF37BP, TBC1D23, ROBO2, FUBP3, PTPN14, HMMR, CLCN3, AGFG1, METTL25, GSTM4, CFLAR, GOT1,
PDLIM5, LZTR1, TECPR1, ATP2C1, SMUG1, IPO5, NUDCD3, LMNB2, ZFYVE9, MSH6, PRDM11, AGPAT4, MCM5, COA8, FAM171A1, SETD3, SCN5A, ZHX1, CRTC1, TENM2, PGRMC1, GTF2F2, GOLM2, MTX2, ZNF587B,
SMAD6, APPL1, BCAS4, TIMP3, MMUT, PAN3, CHKA, ARHGEF6, INO80, FAF1, DGLUCY, DAB1, NR2F1-AS1, FBL, PTPRD, CABIN1, DOP1A, PCDHGA11, SKAP2, IFT25, CCSER2, SEC13, B9D1, MAD1L1, GMFB,
CPAP, PEAR1, PECR, EIF2D, SHC3, MVB12B, HGF, DTNBP1, APIP, BARD1, MVD, CSTPP1, STK40, ZCCHC17, UBAP1, DOCK9, BIRC6, TESMIN, MYH9, TNS3, NSUN3, LINC01085, JAM2, METAP1D, ARHGEF11,
HOXA13, RDH11, PLPP5, PEMT, ITGB5, LAS1L, ANKRD13A, MAMDC2, BTBD3, USP28, TRMT2B, HSD17B4, ATP23, RABEPK, ZNF594-DT, SNX21, TOM1L2, PCDH18, EXOSC2, COL4A5, CCDC14, ZCCHC24, GCDH, IGFBP3, NDUFAB1,
RPN1, CWF19L1, BID, ENOX1, BICD1, RNF2, CIP2A, CYB5R5, PBK, SNHG33, RHBDD2, HILPDA, FHL1, SNTB1, ATAD2, SSH2, H2BC12, CNKSR3, KDM4B, KIAA1549L, DPYD, RAD51D, PARVB, EEF1D, PTCD2,
SIVA1, ARHGAP19, TCF19, RIC1, PAN2, DNAJC3, SUMF2, TJP2, IMPDH1, ANXA4, TLK2, CEP70, PBLD, FPGT-TNNI3K, ZFP69, LYRM4, NUDT3, IDE, ZNF341, ELFN2, MIER2, SRR, CCDC138, BMPR1B, GPSM2,
AK5, TMEM119, TCF7L2, IPO8, GLIS1, FAHD2A, TEF, EEFSEC, ESCO2, CNOT2, MAGI3, NPTX1, VAMP4, KNL1, ARRDC4, POT1, EIF4H, ADCY3, LINC00937, RPUSD3, PARD3, SCN1B, KLF7, LRP5, TTLL11,
SUCLG1, YIPF6, TNFRSF1B, NOL10, PCNT, WNK1, SGO2, ZFR, SEC16A, ECHDC2, PSMG1, URI1, COL3A1, COPS3, H2BC26, CDK6, MNS1, TM9SF3, MRPL48, SDC3, RECK, COQ2, SNX19, ST3GAL1, ST6GALNAC3,
CAPN5, MALL, NIBAN2, LDHA, PEX1, H2BC11, CPSF7, SLC38A6, RNF144B, SUDS3, UBE2D2, DIAPH3, DLG1, CCN1, JAKMIP3, PPP2R3B, MATN2, TUBB, LRP4, SIK3, ACAP2, IFI27L1, ARHGAP24, SHTN1, FBXO46,
TMEM120B, DZANK1, HROB, DYRK4, KIF18B, NTAQ1, GEMIN8, CDK5RAP1, FAAP100, TMPO-AS1, SH3TC2, C2orf42, GMPR, LIN54, CEP63, FRMD3, CCDC191, MEIS1, TBC1D19, DDX31, HDAC8, RELCH, YWHAB, IFT38, C2orf76,
UVSSA, PCDHGA6, ZNF138, LSM12, CHCHD6, RAB27A, MECP2, GULP1, XPO6, TOMM40, RTL8B, RAB21, LPAR3, SLC25A20, SMS, FASTK, ANKS3, UBE2V1, KSR1, PEX13, CCDC34, LINC01590, LYRM4-AS1, CALD1, ZNF782,
DNAJC30, SNAP47, TSLIG1, MTERF3, LIG1, TMEM25, KIF23, TAF6, USP45, FAHD1, INSR, CYBA, COL1A1, CTNNA1, AFG3L1P, APOOL, IL4I1, EML1, RNGTT, MYBL1, GNB1L, SEMA3E, RCAN2, BMP2K, FAM229B,
SLC25A13, RAB6A, LAMA5, PCDHGA9, MFAP3, ACVR1, ELP1, PNPT1, SUN2, OLA1, SMYD2, MAPKBP1, MAP7D3, MSI2, TRAPPC12, ZDHHC20, PUDP, BUB1B, RSBN1L, CRYBG1, ABCA2, PREP, TYMS, FDPS, OSBPL6,
DNAJC21, XYLT1, CYTOR, ENDOD1, NUFIP2, COG7, CIRBP, CHD3, MEG3, CTBP2, NEGR1, CADPS, VPS51, CFAP20DC, TXNDC15, ALDH1L2, H2BC13, LAMA3, ANKRD26, MRPL14, SAMD3, TNFRSF1A, ST8SIA2, PTPMT1, ELOVL6,
TNFRSF6B, AFG1L, POLR1E, TRIT1, SAR1A, LOXL1, FRMD5, UTP20, ZNF148, KIRREL3, BRD7, AS3MT, GGT7, MIR210HG, ARHGAP19-SLIT1, ADAMTS3, TNNI3K, SHANK1, RNF103-CHMP3, HIRIP3, RNF168, GINS4, BRCA2, AJAP1, SDC2,
ACP3, RANBP3, HDLBP, BLOC1S1, BBS5, TANGO2, KAT2B, TBP, INPP5A, SUGT1P4-STRA6LP-CCDC180, PCBP2, AFF1, MLYCD, LOC124900254, UBASH3B, TSHZ1, PRKAR1B, FSTL1, IFTAP, LOXL1-AS1, MAGI2, SUFU, STRN4, INCENP, RNF180,
SMARCC1, LINC01776, FAM86C1P, DST, TACC3, FARS2, DDX11, AFAP1, SLC38A12, PON3, SEPTIN4, GALNT2, WDR7, CTNNBIP1, LOC441666, ARHGAP21, LIFR, EPG5, IGF1R, OXNAD1, CORO1C, FBXO17, BORCS8, MCU, TIRAP,
CHRM3, SMPD3, TSSC2, FASN, LARP4B, SLC6A6, VSTM4, DENND2D, UQCRC1, EIF2AK3, TMEM126A, LRR1, SAR1B, TMBIM4, AR, CCNB1, DOCK1, VGLL3, HECW1, DNMBP, ST6GALNAC4, MDH1B, ITGA4, LMO7, TMEM201,
REXO5, SNX12, MAP7D1, LRIG3, GTF2A2, CTTN, PARN, SNPH, CHSY3, GTSE1, MSRA, SPECC1L-ADORA2A, MPC1, PLCB3, EXO1, SARDH, GPI, ATP9B, NTNG1, METTL22, MCM2, PSME4, IQCE, ANKMY2, ADNP,
TMED8, EIF2AK1, NDC1, AURKB, ARHGAP26, DENND5A, FOCAD, RFX1, SLC10A7, P4HA3, YY1AP1, TBC1D32, PSMB7, METTL2A, DNMT3B, ROBO1, NICN1, PLEKHA2, DDX60, ATP11B, SLC25A35, VPS41, CATSPERT, TLCD4, RPA2,
PSMD14, INVS, H1-1, LASP1, PITPNB, KIAA0232, IFT74, H2BC15, TCF20, PREX1, MRRF, SMIM11, SCRIB, SMG6, PRIM1, LMBRD1, CEP97, EZR, ZNF528, IGF2R, NDUFS1, TBC1D17, COMMD1, PLPP4, PTCH2,
ANGPT1, DHX16, MAP6, VRK1, VEZT, TRAPPC9, TMEM102, TSPAN4, TYK2, SCRN3, ERCC6, DLEU2, PLEKHA5, CENPW, TANC2, ABLIM1, OSMR, DERA, SRPX2, PCSK7, MYO1E, CPSF1, WDR37, APBA2, SLC38A10,
HRH1, CNOT6, STIMATE-MUSTN1, KLHL13, FAM133B, CSDC2, KIT, WDR70, NBDY, GAS2L3, TMCC1, FAM135A, SLC9A7, EFHC1, DDX11-AS1, ZNF460, MTMR2, ADAM33, MAST3, SLC6A9, ZNF519, RBM14-RBM4, WDR46, MTUS1, LRIG1,
TRIM16, CUL9, HAUS1, CBY1, IFT88, H3-7, DYNC2I1, HPF1, PRKN, NR2F2-AS1, CLASP2, LIAS, SPHKAP, PCOTH, MAPK10, STXBP2, MYO6, PXK, AGAP1, GBF1, MTBP, TMEM231, COQ5, MTM1, SFI1,
PDLIM4, FAM110B, LCLAT1, APBB2, IL1RAP, MDFIC, HNRNPUL1, PHLDB1, MINDY4, MAP4K5, ZC3H18, POMT2, XRCC4, ARHGEF18, ZNF367, BIN1, WDR76, PRADC1, FAXC, NCAPG2, ORC4, PHGDH, RPS6KB1, GK, RPSAP52,
TMEM218, CLIP1, WDR62, PITPNA, PFAS, ETFA, COMMD7, NDUFA12, ITFG1, CD82, HMSD, GALNT18, TOX2, KIF1B, PPP1R21, SMPD4, SH3BGRL2, SLC35A3, MORN2, DNAJC15, GLT8D1, RNF157, MELK, NAGK, KCNQ5,
HLA-DPA1, PTPN3, PTPRG-AS1, FBXL17, ILRUN, NUDT8, COX10-DT, GRHPR, DENND2A, CPNE2, KRT19, ANO4, PLA2R1, REXO2, BRME1, AGPAT2, SNCAIP, CSPG4, OPHN1, ARID5A, ARSB, CFAP119, MRPL30, CLASRP, C1orf159,
AUNIP, NBAS, TSEN15, TMEM65, TAFAZZIN, EHMT1, GTPBP1, PRORP, ARMCX5, NECTIN1, NCOR2, PRKAR2A, RRBP1, WDFY1, TNFAIP8, FLNA, ARHGEF10L, EDC3, ACYP2, LRRN4CL, CETN2, DAG1, SLIT2, UBL3, MAVS,
TRIM2, NES, CNOT4, CFAP69, SLAIN2, WDR4, TPX2, RUSF1, NUDCD2, DIPK1A, PSME3IP1, TECPR2, TTLL5, MARCHF4, GRIN2D, COL5A1, LINC00517, BABAM1, LSM5, FBN1, BRAF, TRADD, SYNGR1, SUGP2, FKBP9,
NDUFAF3, ITGA5, FAT4, BACE2, NIPAL2, GCLM, HLCS, IFT122, CKAP4, LEMD3, POLR3A, DYNC2H1, TNFRSF19, TMCC2, CCDC167, TMEM268, FZR1, MIR4767, SVEP1, PACS2, TUBGCP3, COG2, CD248, EMB, NCAM1,
EP400, HIBCH, EYA1, FDX1, CCDC180, PLK1, DAPK2, TBX18, CEP126, CD109, RREB1, TANGO6, PYCR3, PTPN23, SEL1L, ZNF93, RADIL, MTFR1, DHODH, UQCC2, SCAI, COP1, MAPKAPK2, IFT43, RIPK1,
ANKHD1, C2orf68, SCGB2B2, ZC3H3, COL16A1, LINC00106, RAP2A, RAPH1, CYP7B1, TMEM175, TMTC1, EIF3J, PUS1, SEC23A, LMLN, PIH1D2, IDNK, PRRC2C, SCML2, FAM111A, GSTO1, TSG101, EMC1, P3H3, NDUFA10,
SLC1A4, NCKAP5, TMEM47, ARHGEF9, BNC2, HUNK, NIF3L1, ARHGEF12, NUTF2, ABL1, VTI1A, GREM2, PAOX, KIF16B, CYSTM1, KIRREL1, MAGEH1, SIMC1, EEF2KMT, SLC46A1, RTKN2, PPP3CA, TBL1XR1, KAZN, PLAGL1,
RFC2, CFAP44, COL8A2, PRKAG1, SIPA1L1, CCDC8, JAK1, TM9SF2, FAM114A1, FAM107B, BAD, CCDC92, DPH6, OTUD4, SNTG2, MIS18A, FRG1-DT, ARL15, CLDN11, GNA12, CIT, KDM4C, LPP, CCDC12, PLAA,
MSN, E2F1, FOSL1, PCED1B, ELOA-AS1, ZFP14, ZNF236, UBE2F, MON2, MTMR6, DCK, PBX3, NSD3, IL21R, SNHG31, NMRK1, LOC105375519, OFD1, IGF2BP3, KRTAP2-3, AKTIP, PCDHGB7, RPS6KA5, SLC9A6, SPATA33,
NUP188, FBF1, POLE4, FBXO48, EOLA2, PTPN4, SYNPO2, PRR7, SNTG1, TLK1, IFT54, PAQR4, AUTS2, UBE2J2, GTF2IP4, GRIK2, MAN2A1, NCK2, SVIL, PEX2, FADS2, EFEMP1, NOCT, CCDC171, CEP112,
PLA2G3, ARB2A, RBM17, ASAP1, FANCG, MICAL2, TBC1D2B, GPHRA, PIAS4, KIF21A, RANBP1, CHKB, PTGFR, AGK, PLCG2, STAG3L1, TOPBP1, ACOX3, CLCC1, TMTC3, CNOT10, POM121, PRKD1, PCDHGB4, HYLS1,
DOCK10, TUBA1A, SNRPD3, SYNC, MIR138-1, CCDC18, SHLD2, HDHD2, KDM3B, RAD54L2, LRRC75A, FUS, KCNN2, MLH1, FBXW8, GUCY1A2, RBBP8, ACO2, PCCB, ZNRF2, MFN2, XPO1, MRGPRF-AS1, ZNF516, MSH3,
NUP153, SPIDR, VEPH1, RFTN1, HIP1R, TMEM79, UBAP2L, HMGN2, BORA, RAB3GAP2, PRUNE2, COL6A2, NSD2, SPATA6, GPC1, NHEJ1, HNRNPAB, DOP1B, DNAJB5, EHD3, LCORL, ARHGAP33, C19orf48P, COMMD10, PLCL1,
CTDSPL2, CDCP1, TBCD, EEF1AKMT2, KHK, TM9SF4, RABL3, CRYL1, POC1A, GEMIN7, SEPTIN6, PHF20L1, AGGF1, HDAC10, GALT, SENP6, METTL3, ABR, ARHGAP22, HDAC7, EZH2, ABCB8, ANAPC10, OSBPL5, RSU1,
CCNE2, ANAPC7, SLC25A43, CDC50A, GLS, RHBDD1, TPTEP1, TIMP2, PDGFRA, ACAD9, FRY, GCSH, DCTPP1, CCDC15, HPS3, SUV39H1, TNIP3, MYO10, NFIA, TSNARE1, CDKN2D, THOC5, CYRIB, CAV1, SHANK2,
PPIL1, MTHFD1L, HSPA12A, CLOCK, TCF7, LIAT1, FZD3, EFTUD2, AAK1, CORO2B, SYNE2, NUDT5, STAU2, TRAFD1, EIF2AK4, TMEM248, MTHFD1, MIS18BP1, NEURL1B, ARHGAP11A, UROS, FIGNL1, ARFRP1, MAMLD1, GATB,
FCRLB, SLC25A37, PUM3, SMARCA4, PRR11, HLA-F-AS1, FGF13, GPC6, FANCA, POMGNT2, KLF13, ASPH, ZBTB38, COPS6, PRTFDC1, FAM228B, ARHGEF26, ATP8B1-AS1, CEP41, PSMG4, SND1, UMPS, CELSR1, CNPY4, MIPOL1,
SLC9D1, UNC5B, MRPL12, IFT56, NUP35, SCAF4, NR2C1, KIDINS220, NUDT4, EIF5B, KLHL22, CHPT1, LOC105369187, RUBCN, DSEL, CARD19, UNC13B, TNIK, CPT1A, DEMA1, NLRC5, SNRNP35, TMEM179B, ZBTB20, CPNE8,
SLC2A8, POLE, ANXA11, GPR107, ITPR2, CNOT3, TCEA1, ECE1, BMAL2, ASCC2, LPAR1, GRP, TMEM198, TMPO, WSCD1, CREB5, SGCE, SNX11, CDC45, CHP1, TULP4, SNX14, MBOAT2, GNL3L, CANX,
MPDZ, CLPB, SENP7, ZC3H15, SVIL-AS1, IQCH, RBPMS, HS3ST3A1, CCDC61, SPATA17, HIP1, PDGFD, LIN9, CENPT, APPBP2, VASN, ZNF41, ZFAND3, NCOA2, KIF26A, TRPM4, CMPK1, RBM5, FNDC3B, LDLR
